Organism: Homo sapiens
Source: Enrichr library RNAseq Automatic GEO Signatures Human
Set type: genes differentially expressed between conditions of a GEO RNA-seq study

Up-regulated or higher (250):
RAPSN, HPD, NUFIP2, ZNF705EP, RAB25, PSG6, CHM, ZBTB41, RRM2B, ETFRF1, GJA4, FAM199X, SGK2, RP11-420J11.1, CFAP276, ADAMTSL4, PYGO1, CRACR2B, NAB2, PSG1, DNM1P47, GSTM4, CDNF, SIAE, DUX4L20,
NUDT6, MYH16, FBXL13, FOXO1, SNHG32, SYT17, HSD17B8, ARHGAP12, FCHSD2, MGME1, SKIL, DUX4L23, ZMAT3, SPATA18, LYPLAL1, RPS4XP16, SCN11A, CHRM4, AGBL3, DUX4L24, SLC25A2, F8, BPNT2, SYT14, RP11-694I15.7,
SCN4B, EGLN3, RASGRF2, ACP5, TTC39B, TRPC1, GRAMD2A, TMED10P2, CATSPERE, BCL6B, USP51, CRHR1, AVPR2, VAMP4, SLC22A7, SOX30, NSRP1, QPCT, PFN4, RP11-50E11.2, PPP1R10, UTP25, PDE6B, SLC38A4, CDKN1A,
GTF2IRD2, RP11-231C18.3, CCDC196, PTPN7, GLI1, CCDC25, CES2, KCTD16, PTCHD4, SLC26A1, PTGR2, IGFBP5, CYP4V2, TP53I3, ZNF705A, ACBD5, ITGB6, KCTD12, PRRT2, PBX1, NCOA7, ALG10B, HNF4G, PDE6G, VWCE,
C10orf143, DDB2, RPL23AP49, PSG11, PRAMEF12, ARMCX2, NR3C1, IPMK, CHRFAM7A, ELAPOR1, C5, RNF141, AC098824.6, RASAL1, RAD21L1, PDGFRA, FCGRT, CFP, RFFL, YPEL3, HMGN4, ACSF2, NUDT12, SLC13A3, STEAP2,
ID2, CNTN3, ASAP3, OPN5, ZNF565, MYOZ1, HEXIM2, RP11-327P2.7, NT5DC1, PCDHB5, CARNS1, MROH8, PSG7, MSX2, RP11-332L8.1, TRIM43, AP5M1, EDA2R, AMZ2P1, PRKG1, FAM169A, MARK3P1, RWDD2A, BMP2KL, RP11-403E24.1,
TRMT9B, VEPH1, RP11-195C7.3, KCTD19, C9orf43, METTL8, ROM1, AC010091.1, PSG10P, RP11-216L13.17, SAXO1, CTD-3088G3.8, PAPPA2, ANKRD18CP, OR7A19P, DCN, PRDM5, CRTAC1, DNM3, STON1-GTF2A1L, TBX4, IL16, SOX5, RALGPS2, CUBN,
CT476828.20, RP11-554D14.4, TRAF6P1, RP11-290H9.2, SPRED1, KAZALD1, GBP1P1, ABCA12, PSG8, EPN3, SGPP1, RAB44, KIAA1143, HERC2P11, RP13-582O9.6, KHDC1L, SCRN3, RP11-467J12.2, PIDD1, CTF1, GRPR, CRIP3, RP11-432M8.17, CCDC88B, EHHADH,
ZNF596, MYL5, TMEM245, SPATA31F2P, FAM13A, CEACAMP10, SLC12A1, POU6F1, TRIQK, CFAP161, ADAM1B, PTGER3, ADAP2, PDZRN3, SSPOP, WDR64, TMEM87B, LEKR1, RP11-432M8.8, ARL5A, SETD9, PGAP1, GSAP, KICS2, ARR3,
MRPL45, AK7, CD177, EML3, CPOX, LRRC4C, AGBL2, CIMAP1A, FDXR, SEMA4A, FBLN7, ZMYND12, CARF, HEPACAM2, RP5-1065J22.4, LCA5, DPH5, FCGBP, TSHZ2, FREM1, DUX4L22, SMIM14, ADAM11, THNSL1, DCT

Down-regulated or lower (250):
ABAT, ABCC4, ABL1, ACTR1A, ACTR2, ADA, ADAMTS9, ADCYAP1R1, ADD2, ADGRL1, ANKRD13B, ANKRD52, AP2B1, ARL4C, ARL6IP1, ARPC1A, ARPC1B, ASPNAT, ATG9A, B4GALT5, BASP1, BEGAIN, BLMH, BRD4, BZW1,
C11orf24, C19orf12, CBX2, CCDC43, CCND1, CCNI, CD276, CD99L2, CDK5R1, CDK6, CDR2L, CHMP6, CIZ1, CKAP4, CKMT1A, CLIC4, CLTA, CLU, CNIH1, CNIH2, COL18A1, COL3A1, COL6A1, COL6A2, COLGALT1,
COMMD7, COQ9, CORO7, CPT1A, CSDE1, CSTB, CTSA, CXADR, CYB561, DAZAP2, DBH, DCHS1, DDOST, DGKB, DGKK, DGKZ, DHRS13, DIAPH1, DNMT3B, DOT1L, DPYSL4, DPYSL5, EFNB2, EI24, EIF4EBP2,
EIF5, ELOA, EMC10, ENTPD6, FAF2, FAM171A2, FBXL19, FKBP9, FLOT2, FXYD6, GAB2, GAL, GBP2, GM2A, GNG11, GNS, GPD1L, GPT2, H2BC21, HLA-A, HLA-B, HLA-C, HMGCS1, HSPA1B, HSPB7,
IGSF3, INSIG1, IP6K1, ITGB1, ITGB1P1, KDELR2, KLHDC3, KLHL18, KLHL23, KRT80, LAMP5, LPCAT3, LRP10, LRP11, LRRC8A, MANEAL, MBTPS2, MED24, MFAP2, MGAT1, MGAT4B, MGAT5B, MLLT11, MMP2, MTCH2,
MTCL2, MTMR4, MTSS2, MYADM, MYO1B, MYO1C, MYO1D, NARF, NECAP1, NIBAN2, NID1, NKIRAS2, NPTN, NRBP1, NSG1, OGFOD3, OGFR, OLFM1, OTUD5, PAM, PCDH10, PCDHGC3, PCDHGC4, PDE4B, PDXK,
PEX26, PGM1, PIGS, PIGT, PIK3R3, PKN1, PLCB1, PLPPR4, PLPPR5, PMP22, POLG, POLR3A, POLR3D, POMK, PPM1E, PPP1R12C, PPP4R1, PRCD, PRCP, PRMT6, PRRC2B, PSEN2, PSKH1, PSMA4, PSMC3,
PTGFRN, PTPRF, PTPRN, PXDN, QSER1, RAMP1, RAPGEF5, RCE1, RD3, REC8, RGS16, RIMS4, RMND5A, RNF144A, RNF157, RNFT2, RP11-598P20.3, RPH3A, RTL1, RTL10, RTL8A, RTN4, SCAMP5, SCAP, SDC3,
SEC11C, SELENON, SERINC2, SGPL1, SH3BP4, SLC10A3, SLC25A13, SLC25A22, SLC35B2, SLC37A1, SLC6A2, SLCO4A1, SMARCD2, SMIM13, SNX11, SNX3, SREBF2, STEAP3, STMN3, SYT3, TARDBP, TBC1D9B, TCEAL4, TCP1, TEX261,
TFDP1, TIAM1, TMEM119, TMEM132A, TMEM183A, TMEM9, TNFAIP1, TRAF4, TRIB2, TRIL, TSPAN14, TSPAN9, TTYH3, TUB, UBAC2, UBE2Q1, UBE2V1, UBE2Z, UBE3C, UBQLN4, VPS16, ZCCHC3, ZNF282, ZNF469, ZNF618

Gene list: Postmortem Cortex Retrotransposon Glia GSE122647 1
Study: GSE122647
